Organism: Homo sapiens
Source: Harmonizome dataset LINCS L1000 CMAP Chemical Perturbation Consensus Signatures
Set type: small molecule perturbation
Association: gene-small molecule associations by differential expression of gene following small molecule perturbation
Measurement: gene expression by L1000 assay

Increased expression (34):
- NFKB2 (nuclear factor kappa B subunit 2)
- PLSCR1 (phospholipid scramblase 1)
- CASK (calcium/calmodulin dependent serine protein kinase)
- DUOX2 (dual oxidase 2)
- ARAP2 (ArfGAP with RhoGAP domain, ankyrin repeat and PH domain 2)
- GPC1 (glypican 1)
- PGCKA1 (PDCD10 and GCKIII kinases associated 1)
- HLA-DMA (major histocompatibility complex, class II, DM alpha)
- FRS2 (fibroblast growth factor receptor substrate 2)
- ADGRG3 (adhesion G protein-coupled receptor G3)
- PIGL (phosphatidylinositol glycan anchor biosynthesis class L)
- A4GNT (alpha-1,4-N-acetylglucosaminyltransferase)
- PRIM1 (DNA primase subunit 1)
- MMP12 (matrix metallopeptidase 12)
- CNOT2 (CCR4-NOT transcription complex subunit 2)
- NGRN (neugrin, neurite outgrowth associated)
- BACH2 (BACH transcriptional regulator 2)
- BTRC (beta-transducin repeat containing E3 ubiquitin protein ligase)
- PF4 (platelet factor 4)
- NUP107 (nucleoporin 107)
- GVINP1 (GTPase, very large interferon inducible pseudogene 1)
- FCMR (Fc mu receptor)
- S100B (S100 calcium binding protein B)
- ADCY6 (adenylate cyclase 6)
- CHI3L2 (chitinase 3 like 2)
- RALGPS1 (Ral GEF with PH domain and SH3 binding motif 1)
- BCL6 (BCL6 transcription repressor)
- PDE4B (phosphodiesterase 4B)
- SOX10 (SRY-box transcription factor 10)
- TACC3 (transforming acidic coiled-coil containing protein 3)
- DPP6 (dipeptidyl peptidase like 6)
- HHEX (hematopoietically expressed homeobox)
- DLGAP2 (DLG associated protein 2)
- DNAJC2 (DnaJ heat shock protein family (Hsp40) member C2)

Decreased expression (63):
NVL, DEGS1, RABIF, ITGAE, DPEP3, CCL27, INTS7, GAS6, AKAP4, SEMA3D, SLURP1, RGS11, NPRL2, PRDX4, IL37, TLR4, FOXA2, NAAA, CHP1, NTHL1, SLC26A1, MAP3K1, NMUR1, PRSS21, RNF170,
LPAL2, ZNF556, PRM2, FBXO28, FBXO24, KRT3, TM7SF3, TRO, NACA2, CHEK1, AFF3, COG7, KLK11, POU6F2, LCE2B, TFAP2B, CNIH4, CARD9, ATP8A2, LY6G6C, KLHL12, EXOSC1, ST18, MPC2, CD1D,
FGF8, ZNF155, SPAG8, CRK, NKX2-1, NFKBIB, FBN1, RAB40A, OPN3, SCNN1A, TPPP, FBLN2, KRI1

Gene set: BRD-K58480962
